Organism: Homo sapiens
Source: Harmonizome dataset Tahoe Therapeutics Tahoe 100M Perturbation Atlas
Set type: drug perturbation
Association: gene-drug perturbation associations by differential expression of gene following drug perturbation
Measurement: gene expression by RNA-seq

Increased expression (100):
DST, HDAC9, JMJD1C, COL11A1, PHIP, TENM3, RAPGEF2, PLPP1, IMMP2L, LHFPL6, ZEB2, PPP1R12A, ANKRD33B, PGAP1, TSC22D2, SAMD4A, EEF1A1, RASAL2, HNRNPU, FAM171B, DNAJC1, PABPC1, MYO10, MAML2, PPP3CA,
CTNNA2, PRKD1, PRAG1, ADAM9, PEG10, MARCHF6, NFIA, FBXO11, NFAT5, FNDC3B, SPTBN1, CHD1, BMPR2, SEMA3C, COL5A2, TRIO, CCN2, SOX2, TMSB4X, MED13L, CDC73, PDGFC, EPB41L2, BIRC6, PUM2,
SMURF2, ZFAND3, ITGAV, PLEKHG1, PICALM, ELF2, NTM, BTBD3, BZW1, WSB1, ROBO2, TLK2, FNDC3A, SSBP2, CHD7, LYST, MACF1, PPP6R3, CANX, NEK7, RBPJ, BACH2, POLR2B, EPB41L5, NCOR2,
SLC5A3, CDH10, ATXN2, PPP4R1, ARID2, MKLN1, SLC38A2, TENM2, ENAH, ADGRL3, IGF2BP2, PDS5A, DYRK1A, ZSWIM6, STRN3, KPNA6, SYT1, CTTNBP2NL, NCKAP1, STT3B, MEIS2, THRAP3, HMGB2, SHROOM3, TBC1D5

Decreased expression (100):
VIM, TMSB10, GAPDH, ACTG1, RPLP1, RPS16, RPL23, CADM2, POTEF, NAP1L1, RPS27A, AHNAK, RBMS3, YWHAB, MARCKS, MKI67, HMGB1, RPL35A, ATP5F1B, UBC, ARHGAP15, RPS2, RPS8, PTMA, RPS6,
EEF2, RPL5, YBX1, RPS3, RPS19, EEF1G, S100A10, GNAS, RPS12, CNRIP1, NFKBIA, RPS29, PSMA7, RPS13, DLG1, PPIG, MDK, RPL12, TPT1, S100A9, RPL18, RSRC1, RPL31, EIF3K, PA2G4,
GPC3, PDCD5, RPS17, RPL37A, SFPQ, RPL36, BAZ1A, B2M, RPL32, RPL11, SERF2, ZNF207, G2E3, POMP, TAPBP, RACK1, USP22, RPL27, PKM, RPL36A, NUP58, ACTN4, FTL, PDE4D, LDHB,
SUPT5H, PPDPF, HSP90AA1, NUCKS1, H2AZ2, CALM1, CENPE, RPL19, SCAF11, PSMD11, RPL37, SMC4, PCBP2, RPL35, MBIP, ENO1, KLHL5, KMT2E, SET, ISG15, COL1A2, HSPB1, VGLL3, G3BP1, PDIA4

Set: Artemether_NCI-H661
Artemether perturbation in NCI-H661 cell line (Tahoe Therapeutics)
